Organism: Homo sapiens
Source: Harmonizome dataset LINCS L1000 CMAP CRISPR Knockout Consensus Signatures
Set type: gene perturbation
Association: gene-gene associations by differential expression of gene A following perturbation of gene B
Measurement: gene expression by L1000 assay

Increased expression (249):
IKBKE, NFKBIE, CXCL13, ADM, MT1E, IFI44L, SNAI2, KLF9, SORBS2, SRC, CD38, TCEAL9, BTG1, SNCA, POU2AF1, TUBB2A, TIMM22, NUPR1, AKR1B10, CYP1B1, NID2, CXCL12, UCHL1, ISG20, LEPROT,
OPN3, TNC, NCAM1, CXCL10, IFI6, NEAT1, IL7R, PDZK1IP1, DUSP5, DYNC1LI2, P2RX5, FKBP11, GOLGA8A, TUBA4A, SERPINE2, KRAS, CITED2, TFPI2, PLS3, APOD, ISG15, EREG, XAF1, EIF5A, PTP4A1,
KMO, CTNNAL1, AKT3, FIS1, MT1H, KLF2, MCOLN1, AEBP1, GRB7, MMP9, CCL19, CHP1, PDGFD, IFIT1, MT2A, NUDT11, UBE2L6, RUFY3, GAL, MT1HL1, GUCY1A1, GOLT1B, SNAP25, TNFRSF17, ADH1B,
XYLT1, CRABP1, ATP8B1, H2BC5, VCAM1, PABPC4, PLXNC1, MINK1, RHOBTB3, XIC, KLF10, DIPK1A, MT1X, IER5, DUSP2, OAS2, DEPTOR, GPR137B, COL11A1, S100A9, PXDC1, CRBN, RSAD2, MRPS2, ALDH1A1,
IFRD1, MFAP5, JCHAIN, PIK3CA, BMERB1, DDIT3, CAPN1, MAP7, ATP6V1D, MAP4K3, SPEN, NPIPB3, THBS1, GARS1, NXN, ROPN1B, S100A7, POLR1D, PIGR, SDC3, ZC3H12A, ZNF277, SFRP1, SIRT3, REXO2,
MAPKAPK5, DDX60, CBS, FAM30A, CEL, LY6E, NPTX2, CLIP3, MT1G, PLK2, ELL2, PLAU, CD79A, CHST12, MAMLD1, USP3, TXNDC9, TSPO, DRAP1, KLHL24, MMP14, CD48, RGS16, CLUHP3, CROCCP2,
HSPG2, GATA1, OASL, RAP2B, IFIH1, TXNL1, PFN2, SLAMF7, RNF167, PTTG1, KYNU, CHGA, SFRP4, CUTA, HERC6, SFN, GREM1, CRABP2, DUSP10, PGAP4, TRIB2, COL2A1, OARD1, CD320, TMEM255A,
YRDC, FBXW12, PLXNA2, VGLL4, EIF3M, IGFBP5, SCN3A, RTP4, DNAJB2, MXRA8, CD44, RGS20, PER1, CAST, TXNIP, WEE1, ASPH, LMNA, MRPL40, CENPU, SCAF4, CRISP3, DPP6, INSL3, BEX4,
PPP2R5E, NUP210, OAS1, UGP2, VPREB3, COPS2, SERPINB7, EYA1, KAT2B, PDLIM2, TSPYL5, GUCA2A, ZNF160, C3, PMM1, ZNHIT1, ZCCHC2, SH3BGRL, LDAF1, TSPAN4, BBOX1, REG1A, TYR, AHNAK, PPIE,
RASAL1, PPP1R15A, ABCC10, LAPTM4B, ENTREP1, RORA, RTCA, FBN2, H2BC12, SIX2, NPTN, INPP4B, EIF3H, LONP2, FNDC3A, TM4SF4, ING2, GPATCH8, DEFB4A, DNAJC2, THAP11, SLC46A3, NUSAP1, IFIT2

Decreased expression (248):
ANXA3, RPS4Y1, TNNC1, ADI1, S100P, LYZ, TFF1, LSM5, CD93, RASSF2, KCTD12, NEFH, MYBPC1, SRGN, DHRS2, NSDHL, RELB, ODAM, LGR5, CKM, F2RL1, CD9, TSPAN8, ANOS1, UCP2,
MB, MSLN, FABP7, PAK1, WWTR1, FBP1, PLCB1, GALNT6, TFDP1, CEACAM6, WFDC2, MYO5C, MNAT1, HOXB7, CSTA, LGALS13, PDZK1, DKK2, ZNF185, SLC16A5, OLFM4, TCIM, DKK1, PKIA, SLC39A4,
CALML4, ADIRF, PPARG, FAR2, FXYD3, ALOX5AP, SPP1, CAV2, DACH1, NCF2, MECOM, MYL2, TACSTD2, HOXB6, CX3CR1, PODXL, CYP4B1, EMX2, FAM169A, SEPHS1, NEBL, ACP6, TTN, CRYBG1, ZNF589,
GAB2, RNASET2, TBC1D9, CES1, AGR2, GCA, SLC6A8, MXRA5, FERMT1, DMXL1, CFD, CSRP3, CETN2, SERPINB6, MYL1, CLU, MYOZ2, AOC1, HYOU1, NEDD9, ANO1, SCGB2A1, ACTA1, MME, KLHL41,
FAM107A, RPS6KA2, HLA-DRA, SELENOP, MANSC1, RLN1, FBXO11, FCGBP, VPS28, SUMO3, TPM3, RNASE2, XPO7, SYNGR2, CAMK2N1, ALDH5A1, EIF1AY, HBB, MMP12, PRKCA, XK, NCAPD3, TMPRSS4, CPOX, F13A1,
PPBP, GREB1, ACOT9, SORL1, NID1, CARD10, ITSN1, PDK3, LY75, PHYH, BLTP2, FCGRT, TNNT1, MYH3, TNNI1, KIAA0232, NAT1, SPC25, MAGED2, CLIC5, SERPINA1, SLC25A6, FCGR2A, PIP5K1B, ACKR3,
EPB41L4B, ALCAM, PLTP, RAD51AP1, JADE3, MSRB1, BTG2, ODC1, OSBPL11, SLN, TCN1, SCNN1A, IRAK1, HEBP2, ADGRG2, KBTBD11, IL1R2, TNFRSF10B, HMGN1, NUDT4, ACTC1, MAP2K6, KIF2C, MAGEA3, MMP2,
CA3, CCN2, SELE, KDM5D, MS4A3, TMCC1, AOC3, ADD3, SLC22A4, ATP6V0E2, DYNLT3, POGK, ZBTB18, NHS, FZD5, BCL3, MYBL2, ANXA6, NIBAN1, LGALS3, TNNC2, KCNJ2, EEF1A2, ZNF423, LAMC1,
SUB1, RNASEH2A, LCP1, SYNE3, HSDL2, TYROBP, SLC1A1, METRN, TEAD4, CTPS2, STAB1, ATP1A1, FABP1, PLA2G2A, MCCC2, CHMP2B, PLLP, MAGEA4, CFTR, MCM10, ARAP3, RIOX2, ALDH3B2, DZIP1, COL6A2,
SORD, PGK1, ASF1B, GSS, CSF3R, CD302, POLE2, ANPEP, OBI1, CDCA3, SMAD6, ERBB3, EGFL6, EDN3, KRT13, ACTG2, MYOF, NLGN4X, VWF, SLCO4C1, HSPA8, GUCY2C, TWSG1

Gene list: RUNX1
runt-related transcription factor 1. Core binding factor (CBF) is a heterodimeric transcription factor that binds to the core element of many enhancers and promoters. The protein encoded by this gene represents the alpha subunit of CBF and is thought to be involved in the development of normal hematopoiesis. Chromosomal translocations involving this gene are well-documented and have been associated with several types of leukemia. Three transcript variants encoding different isoforms have been found for this gene. [provided by RefSeq, Jul 2008] (NCBI Entrez Gene Database, 861)
Link: https://ncbi.nlm.nih.gov/gene/861
